Set: CPC008 HCC515 6H-ncgc00185090-03-10.0
Species: Homo sapiens
Database: Enrichr library LINCS L1000 Chem Pert
Set type: genes differentially expressed after treatment with a drug or compound
Resource: https://clue.io/

Up-regulated or higher (43):
ADAM17, ADCY9, ADRB3, AKIRIN2-AS1, ALOX5AP, AMDHD2, ANKRD12, ARHGAP11A, BLM, BTD, CACNB1, CAPN10, CBFA2T2, CCDC6, CD81, CLN3, COPS8, CXCL13, CYP1A2, DKK3, DPT, DRD1, DYNLL1, EP300, ETV2,
GFAP, GOLGA1, HDAC6, KDM3A, MFNG, MYO1F, NMRK1, NOP14-AS1, NPAS2, NR4A3, PPAN, PRAMEF11, RAB3GAP2, RRP1B, STUM, TAF6, THAP12, UTP14A

Down-regulated or lower (60):
- AMH (anti-Mullerian hormone)
- CCR9 (C-C motif chemokine receptor 9)
- ACOT9 (acyl-CoA thioesterase 9)
- SMNDC1 (survival motor neuron domain containing 1)
- KIF14 (kinesin family member 14)
- CAPRIN2 (caprin family member 2)
- FAM50A (family with sequence similarity 50 member A)
- CALM1 (calmodulin 1)
- DMWD (DM1 locus, WD repeat containing)
- ATXN2L (ataxin 2 like)
- CETN3 (centrin 3)
- TACC2 (transforming acidic coiled-coil containing protein 2)
- TP53BP1 (tumor protein p53 binding protein 1)
- ABCA6 (ATP binding cassette subfamily A member 6)
- EPOR (erythropoietin receptor)
- GPX1 (glutathione peroxidase 1)
- AKR1C3 (aldo-keto reductase family 1 member C3)
- BMP10 (bone morphogenetic protein 10)
- NXT1 (nuclear transport factor 2 like export factor 1)
- NUSAP1 (nucleolar and spindle associated protein 1)
- EIF1AX (eukaryotic translation initiation factor 1A X-linked)
- CCL5 (C-C motif chemokine ligand 5)
- C2 (complement C2)
- CYP39A1 (cytochrome P450 family 39 subfamily A member 1)
- NT5DC2 (5'-nucleotidase domain containing 2)
- CTBP2 (C-terminal binding protein 2)
- JADE2 (jade family PHD finger 2)
- ASMTL-AS1 (ASMTL antisense RNA 1)
- C1orf35 (chromosome 1 open reading frame 35)
- DCAF6 (DDB1 and CUL4 associated factor 6)
- AKR1C1 (aldo-keto reductase family 1 member C1)
- ARIH1 (ariadne RBR E3 ubiquitin protein ligase 1)
- CPN2 (carboxypeptidase N subunit 2)
- FKBP4 (FKBP prolyl isomerase 4)
- EHMT1 (euchromatic histone lysine methyltransferase 1)
- FNDC3A (fibronectin type III domain containing 3A)
- G6PC2 (glucose-6-phosphatase catalytic subunit 2)
- CASP3 (caspase 3)
- CACNB2 (calcium voltage-gated channel auxiliary subunit beta 2)
- CBLL1 (Cbl proto-oncogene like 1)
- PLEKHH3 (pleckstrin homology, MyTH4 and FERM domain containing H3)
- TRPM3 (transient receptor potential cation channel subfamily M member 3)
- AURKA (aurora kinase A)
- ATF4 (activating transcription factor 4)
- EMC7 (ER membrane protein complex subunit 7)
- TRIM13 (tripartite motif containing 13)
- ATXN10 (ataxin 10)
- ATXN7L1 (ataxin 7 like 1)
- GCAT (glycine C-acetyltransferase)
- ATF2 (activating transcription factor 2)
- ERVMER34-1 (endogenous retrovirus group MER34 member 1, envelope)
- TFAP2A (transcription factor AP-2 alpha)
- PHKB (phosphorylase kinase regulatory subunit beta)
- RFX5 (regulatory factor X5)
- BAIAP2 (BAR/IMD domain containing adaptor protein 2)
- ATRAID (all-trans retinoic acid induced differentiation factor)
- CYP51A1 (cytochrome P450 family 51 subfamily A member 1)
- FGFR2 (fibroblast growth factor receptor 2)
- STAT5B (signal transducer and activator of transcription 5B)
- ALDH6A1 (aldehyde dehydrogenase 6 family member A1)
